Organism: Homo sapiens
Source: Harmonizome dataset NIBR DRUG-seq U2OS MoA Box Gene Expression Profiles
Set type: drug perturbation
Association: gene-drug perturbation associations by differential expression of gene following drug perturbation
Measurement: gene expression by RNA-seq

Increased expression (3):
- ARF6 (ARF GTPase 6)
- PMEPA1 (prostate transmembrane protein, androgen induced 1)
- SDF2L1 (stromal cell derived factor 2 like 1)

Set: AB-04-HG24_0.01uM
Dose=0.01uM (Novartis)
